Organism: Homo sapiens
Source: Harmonizome dataset LINCS L1000 CMAP Signatures of Differentially Expressed Genes for Small Molecules
Set type: small molecule perturbation
Association: gene-small molecule associations by differential expression of gene following small molecule perturbation
Measurement: gene expression by L1000 assay

Increased expression (152):
1060P11.3 ABCC3 ABCG1 ADAM28 AHNAK2 ALDH1A1 ALDH3B1 AMIGO2 ANKRA2 ARHGAP29 BANK1 BHLHE41 CAV2 CBLB CCN2 CCNG2 CD46 CD55 CDH1 CDIPT CDK5RAP3 CDK7 CDKN1A CDKN1B CELF2
CEP57 CEP68 CHMP4A CHN2 CIRBP CLIC5 COL4A3 CRIP1 CTSH DAB2 DEPP1 DOCK9 DSG2 DUSP4 EGFR EMP1 EPCAM F2RL1 FLRT2 FN1 FOLR1 FOXO3 GADD45B GCC2 GOLGA8B
GPX3 GPX4 GSDMB H2AC25 H2AC6 HBP1 HMGA2 HSD17B11 IARS2 IDS IFI27 IFI6 IGF2BP2 IGFBP7 IRS2 ITPR3 KCNN4 KLHL24 KLHL9 KRT18 KRT7 KRT8 LAMC2 LEPR LEPROT
LETMD1 LGALS3 LIMCH1 LOC100505650 LXN MAL ME3 MET MFAP5 MGLL MTUS1 MVP N4BP2L2 NEAT1 NMRK1 NR2C1 NT5E NUPR1 OSBPL1A P4HTM PAN2 PAPSS2 PCMTD2 PERP PGAP3
PGGHG PIK3IP1 PKD1P1 PLAAT3 PLCB4 PLS3 POLR1D PPFIBP2 PPOX PPP1R15A PROM1 PRSS23 PRUNE2 PTEN PTGS2 PTPRM PXDC1 QPCT RARRES1 RBKS RND3 RPL31 RPS6KA2 RRAGC RSRP1
S100P SAT1 SGK1 SLC1A1 SLC38A2 SNCA SNHG32 SPATA7 SQSTM1 ST6GALNAC2 STX7 SULT1A1 TBX3 TFPI TFPI2 TGFBR2 TM4SF1 TPP1 TSPAN1 TSPAN31 USP34 VAT1 ZBED2 ZDHHC11 ZNF586
ZNF83 ZSCAN18

Decreased expression (96):
HAT1, CDC6, TNC, TIAM1, GINS1, NRGN, FEN1, CEACAM7, STC1, EXO1, MCM3, RRM2, EMP2, CCNE2, PSRC1, EFHD1, RCAN1, TMEM97, TFDP1, UCHL1, MELK, DBI, TMPO, ASF1B, JMJD6,
MAD2L1, EBP, MCM10, DDIT4, ZWINT, MKI67, CDK1, ATAD2, ICMT, PBK, BNIP3, MCM6, TPSB2, NREP, GINS2, CA12, TPSAB1, NCAPH, CCNA2, SCD, MCM4, PGK1, SPC25, TIMELESS, FASN,
SKP2, SCUBE2, PI3, VRK1, CXCL8, POLR3K, CENPU, TUBG1, PIK3R1, RFC3, USP7, HILPDA, GSTM3, FADS1, TK1, HSPA14, PHGDH, PTN, RAD54B, LTF, PLOD2, DBF4, DTL, MYCBP, CA2,
EGLN3, PLAT, MCM5, SUV39H1, TMEM158, DNMT1, PIK3R3, AK4, LMNB2, NTRK2, PRKCA, COL5A1, CDC25A, AURKB, SMC2, TOP2A, INSIG1, H4C3, LMNB1, S100A7, MYBL2

Set: BRD-A45498368_WYE-125132_PC3_24_h_10_um
